Organism: Homo sapiens
Source: Enrichr library LINCS L1000 Chem Pert
Set type: genes differentially expressed after treatment with a drug or compound
Resource: https://clue.io/

Up-regulated or higher (25):
RB1, ZXDC, HAVCR1, LOX, REEP4, DTNA, MVB12B, WNT7A, ITGBL1, H2BC8, KCNQ2, ZNF821, PTMA, WSB2, NPEPL1, ZNF83, MLEC, FAM234B, HSPG2, LOC440434, SLC11A2, IFT22, IGF1R, CDC16, CAST

Down-regulated or lower (16):
- ABCF3 (ATP binding cassette subfamily F member 3)
- ADRB3 (adrenoceptor beta 3)
- AMZ2 (archaelysin family metallopeptidase 2)
- APC2 (APC regulator of Wnt signaling pathway 2)
- BFAR (bifunctional apoptosis regulator)
- C6orf62 (chromosome 6 open reading frame 62)
- CASP2 (caspase 2)
- CD33 (CD33 molecule)
- CHD7 (chromodomain helicase DNA binding protein 7)
- CIB2 (calcium and integrin binding family member 2)
- DICER1 (dicer 1, ribonuclease III)
- DYNC2LI1 (dynein cytoplasmic 2 light intermediate chain 1)
- H2AC11 (H2A clustered histone 11)
- NALF2 (NALCN channel auxiliary factor 2)
- NFIL3 (nuclear factor, interleukin 3 regulated)
- PRKAR1B (protein kinase cAMP-dependent type I regulatory subunit beta)

Gene list: CPC015 ASC 24H-meloxicam sodium-10.0
